Mouse liver 5 months vs 24 months GSE25325 aging:291
Mus musculus, Enrichr library Aging Perturbations from GEO

Study: GSE25325
Set type: genes differentially expressed between older and younger samples
Resource: http://www.ncbi.nlm.nih.gov/geo/

Up-regulated or higher (310):
Aatk, Abhd17a, Acadm, Acsl1, Acta1, Adh4, Adipor1, Adk, Agtr1a, Ahcy, Ak3, Alb, Aldh1a1, Aldh1a7, Aldh6a1, Aldob, Amy1, Amy2a5, Ang, Apoa1, Apoa2, Apoa4, Apob, Apoc3, Apoh,
Apon, Arpc2, Arpc3, Asgr2, Ass1, Atxn2, B230219D22Rik, B2m, Baat, Bag3, BC048546, Bhmt, Bkgd, C1qb, C1qc, C3, C4a, C4bp, C8a, C9, Camk2n1, Cpb2, Cat, Cd164, Cd1d1,
Cd47, Cd59a, Cd74, Cdo1, Cdv3, Ces1b, Ces1c, Ces3a, Cfd, Cfi, Cfp, Chuk, Cidea, Cidec, Cish, Cldn2, Clec2d, Cmpk1, Cmtm8, Comt, Cox6c, Cp, Creg1, Csad, Cst3,
Scp2, Ctsb, Ctsc, Cyb5a, Cyp2c37, Cyp2c50, Cyp2c70, Cyp2d26, Cyp3a13, Cyp3a25, Cyp7b1, Dazap2, Dcn, Ddi2, Ddt, Degs1, Dhrs1, Crp, Echdc2, Eef1a1, Eef1b2, Egr1, Eif4a2, Eif4ebp2, Eif5,
Elovl5, Etf1, F13b, F2r, F5, F9, Fahd1, Fbp1, Fcer1g, Fcna, Fga, Fgl1, Fh1, Fmo5, Foxq1, Furin, Gabarap, Gclm, Gde1, Gjb2, Glrx, Gls2, Glud1, Gm10029, Gm6548,
Gm6988, Gpx4, Grcc10, Gsta3, Gstm2, Gstp2, Gulo, H2-D1, H2-Q5, H2bc4, H2bc7, Hao1, Hba-a1, Hbb-bs, Hbb-bt, Herpud1, Hhex, Hp, Hpgd, Hpx, Hsd11b1, Hsd17b12, Hsd3b7, Hsp90b1, Hspa8,
Hspd1, Idh1, Ifi27, Ifitm3, Igtp, Irf2, Irgm2, Itih2, Itih3, Itih4, Itm2b, Itprid2, Iyd, Jtb, Lamp2, Laptm4a, Laptm5, Lcn2, Ldha, Lgals3bp, Lgmn, Litaf, Ly6a, Ly6e, Lyz1,
Lyz2, Man2a1, Mat1a, Mbnl1, Mia2, Mocs1, Mocs2, Mpeg1, Mpnd, Mrpl14, mt-Atp6, mt-Co2, mt-Cytb, mt-Nd1, mt-Nd4l, Mt1, Psap, Mug1, Mug2, Mup2, Mup20, Mup3, Mup5, Nadk, Nat8,
Nat8f2, Nnmt, Noct, Npm1, Nptn, Nrn1, Nxt2, Onecut2, Orm1, Osbpl9, Pabpn1, Pah, Paqr9, Pcyox1, Pdia3, Pgrmc1, Phlda1, Plekhb1, Rbp4, Pon1, Ppa1, Ppm1a, Prdx5, Pros1, Psg23,
Pter, Ptprb, Pygl, Rab5if, Rap1b, Rasa1, Reep3, Retreg1, Rhou, Rnase4, Rnf11, Rnf187, Rpl10a, Rpl18a, Rpl28, Rpl35, Rpl37, Rpl39, Rpl41, Rpl9, Rplp2, Rps11, Rps12, Rps24, Rps27l,
Rps29, Rps3, Rps4x, Rps7, Saa1, Saa4, Sec61g, Selenos, Selenot, Serinc1, Serpina1e, Serpina3m, Serpind1, Serpinf2, Serping1, Sif1, Slc25a16, Mup1, Slc25a5, Slc27a2, Slc40a1, Slc6a6, Slco1b2, Smpdl3a, Snrpd3,
Spcs1, Stard10, Sult1a1, Sult1d1, Sult2a8, Tax1bp1, Tdo2, Timm8a1, Tkfc, Tle5, Tmem176a, Tmem176b, Tmem254, Tmsb4x, Tnnc2, Tnni2, Tspan12, Ttr, Tubb4b, Ubb, Ubb-ps, Ubg, Uba52, Ubl3, Ugt2b36, Ugt3a1,
Uqcrc2, Uqcrh, Vkorc1, Vsig4, Wbp1l, Wfdc17, Wfdc2, Wfdc21, Zfp36l1

Down-regulated or lower (290):
Ndufa3, Atp1a1, Hamp, Abhd14b, D8Ertd738e, Slco2b1, Fgg, Keg1, Pgm2, Glo1, Uroc1, Nudt7, Guk1, Tmbim6, Ndufb8, Ndufv1, Khk, Mif, Spp2, Snrpd2, Ces1d, Tmem238, P4hb, Aqp8, C2,
Hgfac, Uqcc2, Alad, Urod, Nme2, Cib1, Aspdh, Taf10, Bdh1, Syvn1, Lypla2, Atp5pd, Pdlim1, Angptl4, Fcgrt, Hacd3, Serpina1c, Cyp2d10, Creld2, Cyp2d9, Gstk1, Poldip2, Eef1g, Rnf181, Trf,
Pdia4, Decr1, Ppib, Errfi1, Slc35b1, Apoc4, Ndufab1, Hamp2, Serpinf1, Prdx1, Ppp2ca, Cyp3a11, Slc6a12, Ambp, Gldc, Slc25a47, Ecsit, Mrps34, Sod2, Rps5, Fbxw5, Rn18s, Gpat4, Szrd1, Cyp2e1,
Tmem147, Cyp2d22, Cyb5b, F2, Ttc36, Rpl27a, Hes6, Bcl6, G6pc1, Atox1, Retsat, Ephx1, Tmt1b, Glyat, Il11ra1, Uqcr10, Krtcap2, Sdf2l1, Xlr4a, Alas1, Fah, Ftl1, Uqcr11, Psmd13, Igfbp4,
Ap1b1, Mrpl17, BC031181, Grina, Aacs, Rps2, Erp29, Fars2, Ddrgk1, Actb, Ndufb3, Gstm1, Nme1, Pfdn2, Aox3, Urah, Rpl3, Sdhc, Hspa9, Arl6ip1, Gcgr, G0s2, Akr1c19, Hsd17b8, Trap1,
Etfb, Serpina4-ps1, Sec14l2, Hpd, Hgd, Mrpl38, Dbp, Slc22a1, Gpt2, Rnf5, C8b, Lamtor4, Lsm4, Ugt3a2, Akr7a5, Acaa1b, Inhca, Acot1, Cyp8b1, Prodh2, Mvb12a, Aplp2, Ssr2, Rpn2, Grb7,
Hmgcs2, Acacb, Psmc4, Edf1, Hebp1, Smarcd2, Psma7, Gapdh, Psmd4, Myl6, Kng1, Thrsp, Cyp4v3, Rps10, Pomp, Gfus, Cyp4a12a, Gltpd2, Eif4ebp1, Hsd3b5, Selenbp2, Rnpepl1, Sdc4, Pbld2, Proc,
Gpt, Dpagt1, Cyp2a5, Vps28, Cyp4f13, Ces1f, Hibadh, Angptl8, Bckdha, F10, Slc25a45, Mrpl28, Oat, Asgr1, Cyp4a14, Cox5b, Foxa3, Eif3d, Rdh7, Mettl26, Mup21, Mcee, Pex16, Apom, Apoe, Cyp2c23,
Atad3a, Qprt, H2ac13, Adh1, Ndufa13, Acadvl, Mgst1, Cyp2f2, Mien1, Atp5mf, Chchd10, Cdk5rap3, Tmem97, Mrpl2, Acsl5, Qdpr, Park7, Acaa1a, Itih1, Fkbp4, Wbp2, Ndufv2, Bscl2, Nipsnap1, Slc6a13,
Hsd17b4, Mrps24, Tbca, Polr2l, Tpi1, Pttg1ip, Grhpr, Abcb4, Txndc5, Rps8, Gpx1, Ccs, Gamt, Taldo1, Ephx2, Uqcrc1, Cope, Lamp1, Fmc1, Mfsd2a, Got2, Nrep, Vcp, Ndufv3, Bst2,
Ebpl, Rps14, Ccdc107, Rpl38, Ahsg, Hsd17b10, Atp5f1b, Serpina1a, Ca3, Ndufs6, Naxd, Bhmt2, Copa, Cyp1a2, Tmem205, Hspb8, Antkmt, Slc38a3, Ddah1, Cyp4a31, Gm12816, Smdt1, Cyp4a12b, Inmt, Gstp1,
Serpina10, Apoa5, Cox4i1, Ndufa6, Eif3i, Ube2l3, Eif1, Cd81, Jmjd8, Pim3, Bag1, Apoc1, Arg1, Suclg1
